# c-Kit-IN-1_SNU-1

Organism: Homo sapiens
Source: Harmonizome dataset Tahoe Therapeutics Tahoe 100M Perturbation Atlas
Set type: drug perturbation
Association: gene-drug perturbation associations by differential expression of gene following drug perturbation
Measurement: gene expression by RNA-seq

c-Kit-IN-1 perturbation in SNU-1 cell line (Tahoe Therapeutics)

Increased expression (100):
- ANK2 (ankyrin 2)
- GBE1 (1,4-alpha-glucan branching enzyme 1)
- GPHN (gephyrin)
- PDE4B (phosphodiesterase 4B)
- PRELID2 (PRELI domain containing 2)
- HSPA9 (heat shock protein family A (Hsp70) member 9)
- HDAC9 (histone deacetylase 9)
- EEF2 (eukaryotic translation elongation factor 2)
- SMYD3 (SET and MYND domain containing 3)
- NUP58 (nucleoporin 58)
- ASCC3 (activating signal cointegrator 1 complex subunit 3)
- PTPRG (protein tyrosine phosphatase receptor type G)
- ZFAND3 (zinc finger AN1-type containing 3)
- DOCK3 (dedicator of cytokinesis 3)
- AGAP1 (ArfGAP with GTPase domain, ankyrin repeat and PH domain 1)
- GARS1 (glycyl-tRNA synthetase 1)
- SRRM2 (serine/arginine repetitive matrix 2)
- PCBP2 (poly(rC) binding protein 2)
- HSP90AA1 (heat shock protein 90 alpha family class A member 1)
- SLC7A11 (solute carrier family 7 member 11)
- HIVEP2 (HIVEP zinc finger 2)
- NBAS (NBAS subunit of NRZ tethering complex)
- SESN2 (sestrin 2)
- PSAT1 (phosphoserine aminotransferase 1)
- COG5 (component of oligomeric golgi complex 5)
- FNIP1 (folliculin interacting protein 1)
- FNDC3B (fibronectin type III domain containing 3B)
- TRIO (trio Rho guanine nucleotide exchange factor)
- BRD2 (bromodomain containing 2)
- SFPQ (splicing factor proline and glutamine rich)
- ERO1A (endoplasmic reticulum oxidoreductase 1 alpha)
- APP (amyloid beta precursor protein)
- RABGAP1L (RAB GTPase activating protein 1 like)
- USP47 (ubiquitin specific peptidase 47)
- MGAT5 (alpha-1,6-mannosylglycoprotein 6-beta-N-acetylglucosaminyltransferase)
- RPL3 (ribosomal protein L3)
- DSCAM (DS cell adhesion molecule)
- GMDS (GDP-mannose 4,6-dehydratase)
- RAPGEF6 (Rap guanine nucleotide exchange factor 6)
- HOOK2 (hook microtubule tethering protein 2)
- GSE1 (Gse1 coiled-coil protein)
- ATP11A (ATPase phospholipid transporting 11A)
- SOX6 (SRY-box transcription factor 6)
- ABCC4 (ATP binding cassette subfamily C member 4 (PEL blood group))
- PPP2R2A (protein phosphatase 2 regulatory subunit Balpha)
- P4HB (prolyl 4-hydroxylase subunit beta)
- LRPPRC (leucine rich pentatricopeptide repeat containing)
- PUM3 (pumilio RNA binding family member 3)
- MKI67 (marker of proliferation Ki-67)
- DIAPH3 (diaphanous related formin 3)
- EIF4G3 (eukaryotic translation initiation factor 4 gamma 3)
- LGALS12 (galectin 12)
- INTS6 (integrator complex subunit 6)
- WDR43 (WD repeat domain 43)
- EEF1A1 (eukaryotic translation elongation factor 1 alpha 1)
- PRKDC (protein kinase, DNA-activated, catalytic subunit)
- TNPO1 (transportin 1)
- RPTOR (regulatory associated protein of MTOR complex 1)
- DDX56 (DEAD-box helicase 56)
- SRPK2 (SRSF protein kinase 2)
- SLC7A5 (solute carrier family 7 member 5)
- PDE4D (phosphodiesterase 4D)
- JMJD1C (jumonji domain containing 1C)
- UGGT2 (UDP-glucose glycoprotein glucosyltransferase 2)
- EIF4G1 (eukaryotic translation initiation factor 4 gamma 1)
- AHCTF1 (AT-hook containing transcription factor 1)
- KMT2C (lysine methyltransferase 2C)
- MACROD2 (mono-ADP ribosylhydrolase 2)
- DNAJC5 (DnaJ heat shock protein family (Hsp40) member C5)
- TTC28 (tetratricopeptide repeat domain 28)
- BTAF1 (B-TFIID TATA-box binding protein associated factor 1)
- MED12L (mediator complex subunit 12L)
- CDC42BPA (CDC42 binding protein kinase alpha)
- MARS1 (methionyl-tRNA synthetase 1)
- FAF1 (Fas associated factor 1)
- HNRNPA1 (heterogeneous nuclear ribonucleoprotein A1)
- CHD7 (chromodomain helicase DNA binding protein 7)
- TARS1 (threonyl-tRNA synthetase 1)
- UBR3 (ubiquitin protein ligase E3 component n-recognin 3)
- BIRC6 (baculoviral IAP repeat containing 6)
- MIPOL1 (mirror-image polydactyly 1)
- HSPA8 (heat shock protein family A (Hsp70) member 8)
- MTHFD2 (methylenetetrahydrofolate dehydrogenase (NADP+ dependent) 2, methenyltetrahydrofolate cyclohydrolase)
- MEMO1 (mediator of cell motility 1)
- SEC31A (SEC31 homolog A, COPII component)
- RBM26 (RNA binding motif protein 26)
- INO80 (INO80 complex ATPase subunit)
- PTEN (phosphatase and tensin homolog)
- RABGGTB (Rab geranylgeranyltransferase subunit beta)
- DDIT4 (DNA damage inducible transcript 4)
- TRIM44 (TRIM family member 44)
- MTHFD1L (methylenetetrahydrofolate dehydrogenase (NADP+ dependent) 1 like)
- PTK2 (protein tyrosine kinase 2)
- PMM2 (phosphomannomutase 2)
- GLS2 (glutaminase 2)
- XRCC5 (X-ray repair cross complementing 5)
- CCNH (cyclin H)
- ZNF638 (zinc finger protein 638)
- SND1 (staphylococcal nuclease and tudor domain containing 1)
- EIF4G2 (eukaryotic translation initiation factor 4 gamma 2)

Decreased expression (100):
- PTMA (prothymosin alpha)
- GAPDH (glyceraldehyde-3-phosphate dehydrogenase)
- VCL (vinculin)
- SCD (stearoyl-CoA desaturase)
- TMSB4X (thymosin beta 4 X-linked)
- TPT1 (tumor protein, translationally-controlled 1)
- AHNAK (AHNAK nucleoprotein)
- RPS6 (ribosomal protein S6)
- HSPA5 (heat shock protein family A (Hsp70) member 5)
- TJP1 (tight junction protein 1)
- S100A6 (S100 calcium binding protein A6)
- HSP90B1 (heat shock protein 90 beta family member 1)
- NFAT5 (nuclear factor of activated T cells 5)
- ACTG1 (actin gamma 1)
- PKM (pyruvate kinase M1/2)
- TNFRSF11B (TNF receptor superfamily member 11b)
- EGFR (epidermal growth factor receptor)
- MINDY2 (MINDY lysine 48 deubiquitinase 2)
- RPS8 (ribosomal protein S8)
- ZBTB20 (zinc finger and BTB domain containing 20)
- SLC38A2 (solute carrier family 38 member 2)
- ADAM10 (ADAM metallopeptidase domain 10)
- RPL34 (ribosomal protein L34)
- FLNB (filamin B)
- RPL35A (ribosomal protein L35a)
- SERPINB1 (serpin family B member 1)
- EVI5 (ecotropic viral integration site 5)
- RPL26 (ribosomal protein L26)
- RPL13A (ribosomal protein L13a)
- ENOX1 (ecto-NOX disulfide-thiol exchanger 1)
- S100A4 (S100 calcium binding protein A4)
- FOXP1 (forkhead box P1)
- RPL11 (ribosomal protein L11)
- CRIM1 (cysteine rich transmembrane BMP regulator 1)
- TGFBR3 (transforming growth factor beta receptor 3)
- GNAS (GNAS complex locus)
- RPS27A (ribosomal protein S27a)
- NBEA (neurobeachin)
- RPLP1 (ribosomal protein lateral stalk subunit P1)
- RPL12 (ribosomal protein L12)
- RPLP0 (ribosomal protein lateral stalk subunit P0)
- NAP1L1 (nucleosome assembly protein 1 like 1)
- WSB1 (WD repeat and SOCS box containing 1)
- MYL12B (myosin light chain 12B)
- RPS23 (ribosomal protein S23)
- NPAS2 (neuronal PAS domain protein 2)
- RB1CC1 (RB1 inducible coiled-coil 1)
- SMNDC1 (survival motor neuron domain containing 1)
- PHF3 (PHD finger protein 3)
- RBPJ (recombination signal binding protein for immunoglobulin kappa J region)
- ARL4C (ARF like GTPase 4C)
- CCND1 (cyclin D1)
- RPLP2 (ribosomal protein lateral stalk subunit P2)
- SMC3 (structural maintenance of chromosomes 3)
- RAD21 (RAD21 cohesin complex component)
- RPS25 (ribosomal protein S25)
- B3GALT1 (beta-1,3-galactosyltransferase 1)
- RPL31 (ribosomal protein L31)
- S100A10 (S100 calcium binding protein A10)
- CALM2 (calmodulin 2)
- MXI1 (MAX interactor 1, dimerization protein)
- DPYD (dihydropyrimidine dehydrogenase)
- OGA (O-GlcNAcase)
- NEBL (nebulette)
- NCEH1 (neutral cholesterol ester hydrolase 1)
- PNISR (PNN interacting serine and arginine rich protein)
- ZEB1 (zinc finger E-box binding homeobox 1)
- RPL36 (ribosomal protein L36)
- ZNF217 (zinc finger protein 217)
- STAT1 (signal transducer and activator of transcription 1)
- TM4SF1 (transmembrane 4 L six family member 1)
- TXNIP (thioredoxin interacting protein)
- NT5C2 (5'-nucleotidase, cytosolic II)
- NEK7 (NIMA related kinase 7)
- RPS24 (ribosomal protein S24)
- ZMYND8 (zinc finger MYND-type containing 8)
- TBL1XR1 (TBL1X/Y related 1)
- B2M (beta-2-microglobulin)
- TNRC6B (trinucleotide repeat containing adaptor 6B)
- BBX (BBX high mobility group box domain containing)
- PAN3 (poly(A) specific ribonuclease subunit PAN3)
- RPS13 (ribosomal protein S13)
- ALDH3A2 (aldehyde dehydrogenase 3 family member A2)
- RPS3 (ribosomal protein S3)
- HSPB1 (heat shock protein family B (small) member 1)
- PYGB (glycogen phosphorylase B)
- CD55 (CD55 molecule (Cromer blood group))
- RPS11 (ribosomal protein S11)
- CD47 (CD47 molecule)
- BNIP3L (BCL2 interacting protein 3 like)
- GCNT1 (glucosaminyl (N-acetyl) transferase 1)
- CACNB4 (calcium voltage-gated channel auxiliary subunit beta 4)
- RPL19 (ribosomal protein L19)
- RRBP1 (ribosome binding protein 1)
- AUH (AU RNA binding methylglutaconyl-CoA hydratase)
- LOC112694756 (uncharaterized LOC112694756)
- RPL9 (ribosomal protein L9)
- RHOA (ras homolog family member A)
- PJA2 (praja ring finger ubiquitin ligase 2)
- RSL1D1 (ribosomal L1 domain containing 1)
